# HRH3

Organism: Homo sapiens
Source: CM4AI KOLF21J CRISPRi Gene Perturbation Atlas, Harmonizome

Up-regulated genes (286):
TCHP, MLC1, RSPH10B2, IL27, SMCO3, PDLIM2, TNNI1, CLIC5, ADAMDEC1, STEAP2, PCDHGA10, ATF2, ZNF442, SP3, DAPP1, PRR36, IL4I1, GNPAT, CXCL11, CST11, TUBA3E, MRPL54, CPB2, LHFPL2, TMEM100,
PLXNB3, TEX12, CCL5, ANGPTL8, KIAA1755, HCRTR1, LDB2, DOCK11, CTNNA1, PRSS48, TMPRSS11F, CSRP3, DLST, POLR3E, RAB37, FAM240C, MRPS34, SYNPO2, MEPE, GCM1, IQCF1, RXFP3, SLC2A5, C19orf38, LEP,
SPAG6, LIFR, CLEC14A, ADAD2, NLRP6, RAB7B, ZNF585B, ZC2HC1B, SLC9C2, FASN, XRCC2, THSD1, TGM3, NXPE4, OR10A4, UBE2D1, WASHC1, LRRC3, CYP4A22, GPAT2, C1QL3, POU6F1, MROH2A, SMIM35, C9orf43,
GAMT, GAB4, HAMP, KIF19, ABCC12, PODN, PGBDF, GARIN1A, HMGB4, VCAM1, IGIP, GPR4, NIT1, TRPV2, UBQLNL, EDDM3A, ULBP3, ALDH8A1, JCHAIN, DDN, CTAGE15, NCKIPSD, TREML4, C20orf202, OR4M2,
CHST12, SAA4, SIGLEC16, PNMA5, NEGR1, SAXO6, MS4A12, DNAJB13, KLK5, PPCDC, FNDC9, TMIGD1, HLA-DQA1, UGT2B4, SLC6A20, KIAA2012, TNFSF18, CXorf58, TEX53, ZBTB20, OR13A1, HMGA1, PRR23A, MYSM1, GREP1,
RIPK3, TMEM51, TMEM176A, BTBD17, ONECUT3, MPP4, CFHR3, GSC, CHRND, MEP1A, ISL1, CDK9, ATP6V1H, SUPV3L1, NEUROD1, CD34, TMED2, KNG1, TMEM132D, WFDC6, MAGEB3, CAGE1, ELOVL3, CATIP, MEGF8,
KASH5, GATA1, CYBB, DNAJC22, TRIM63, ABHD8, CALCRL, ADH7, PRR14, TMEM248, DLK1, OR2L2, ACOT12, POU2AF1, OTOP1, POM121L2, PROP1, CCDC89, EPX, COBL, UTP11, SACK1B, SLC22A9, TMEM132A, LRIT2,
MAB21L3, RSF1, CLEC9A, SACK1D, PRDM13, SPATA31F1, FGFBP1, SERPINI2, SLC52A1, CNGB1, LRRC24, NPIPA8, NKX2-5, GCH1, GBP1, BHMT, TEX29, ZAN, PRDM2, PAXIP1, MAGEA10, CRYGN, CRK, ANKRD33, VCX3B,
HBM, DLX2, OR6B1, STING1, PDHX, FUT2, PHF8, DNAJC5G, SELP, SARM1, EFCAB3, CSF3R, DDX60L, UGT2A1, ICAM2, VAV1, UCP2, CSNK2A2IP, FBXW7, MYO18B, CPA2, BAIAP2, HSD17B12, ITGA10, DGAT1,
FGD2, C1GALT1C1L, C3orf80, MAT2B, TRIM22, GGA1, GPR52, SYCP1, NOBOX, ABCG5, COX8C, PTPN22, NPC1L1, SPACA5, CACNG1, TMEM52B, HSD11B2, LY96, TADA2A, PARP8, NTRK1, NUP35, MS4A4E, ZNF844, TUBA4B,
TAS2R39, CD14, SRARP, ANKRD62, ABCG2, CPN2, TMUB2, RFWD3, APOL3, PGC, FMR1, SMIM22, MAGEB2, BHMT2, TLR8, FOXR1, GPR183, BCL2A1, CHRNA9, TIMM44, GDPD5, RHCG, EFHC2, ATXN1L, OTOP2,
LRRC71, CYP26B1, APOA2, KCNA5, SERPINE1, GPR119, FOLH1, NFIC, SLC5A7, ROS1, CATSPER3
